# BRD-K43389698_BMS-387032_SKBR3_3_h_0.37_um

Organism: Homo sapiens
Source: Harmonizome dataset LINCS L1000 CMAP Signatures of Differentially Expressed Genes for Small Molecules
Set type: small molecule perturbation
Association: gene-small molecule associations by differential expression of gene following small molecule perturbation
Measurement: gene expression by L1000 assay

Increased expression (57):
LAGE3, RAMP1, MLF1, MYO1B, EML3, PRAME, NETO2, EHBP1L1, ITM2C, ZNF91, FBN2, SIRT5, IGFBP2, AK1, UCHL1, INHBA, MT1M, PRKAR2B, SULF1, FECH, TWF1, GPX3, AIF1, PSENEN, NES,
PGK1, NTS, VIM, PCK1, 1060P11.3, ALDH1A3, SERPINE2, PYCARD, CD59, CYBA, EXOSC4, TPGS2, CXADR, MXRA5, PLS3, SELENBP1, HMGA1, ZSCAN18, FOSB, TFPI2, SPON1, WFDC2, CP, CD300A, DNPH1,
EIF5A, TMEM45A, ME1, CA12, GAL, CCND1, LAPTM4B

Decreased expression (96):
- NUP98 (nucleoporin 98 and 96 precursor)
- IER2 (immediate early response 2)
- SSBP2 (single stranded DNA binding protein 2)
- CHIC2 (cysteine rich hydrophobic domain 2)
- TIPARP (TCDD inducible poly(ADP-ribose) polymerase)
- TBPL1 (TATA-box binding protein like 1)
- GSPT2 (G1 to S phase transition 2)
- DDIT3 (DNA damage inducible transcript 3)
- IER5 (immediate early response 5)
- TRIB3 (tribbles pseudokinase 3)
- TGIF1 (TGFB induced factor homeobox 1)
- KRT23 (keratin 23)
- FBXO5 (F-box protein 5)
- GTF2B (general transcription factor IIB)
- TACSTD2 (tumor associated calcium signal transducer 2)
- CDCA4 (cell division cycle associated 4)
- USP6NL (USP6 N-terminal like)
- NUP62 (nucleoporin 62)
- CCNF (cyclin F)
- LRIF1 (ligand dependent nuclear receptor interacting factor 1)
- JUNB (JunB proto-oncogene, AP-1 transcription factor subunit)
- IGFBP5 (insulin like growth factor binding protein 5)
- PMM2 (phosphomannomutase 2)
- MAFF (MAF bZIP transcription factor F)
- ANXA3 (annexin A3)
- MCL1 (MCL1 apoptosis regulator, BCL2 family member)
- CDKN2AIP (CDKN2A interacting protein)
- TUFT1 (tuftelin 1)
- GADD45B (growth arrest and DNA damage inducible beta)
- ATF3 (activating transcription factor 3)
- HSPA6 (heat shock protein family A (Hsp70) member 6)
- GABPB1 (GA binding protein transcription factor subunit beta 1)
- MAPK6 (mitogen-activated protein kinase 6)
- NRIP1 (nuclear receptor interacting protein 1)
- GREB1 (growth regulating estrogen receptor binding 1)
- IER3 (immediate early response 3)
- CDC25A (cell division cycle 25A)
- USP1 (ubiquitin specific peptidase 1)
- NFIL3 (nuclear factor, interleukin 3 regulated)
- SLC6A14 (solute carrier family 6 member 14)
- CRYBG1 (crystallin beta-gamma domain containing 1)
- CCNE2 (cyclin E2)
- JADE2 (jade family PHD finger 2)
- EGR2 (early growth response 2)
- WEE1 (WEE1 G2 checkpoint kinase)
- RCOR1 (REST corepressor 1)
- ADO (2-aminoethanethiol dioxygenase)
- JMJD6 (jumonji domain containing 6, arginine demethylase and lysine hydroxylase)
- MED17 (mediator complex subunit 17)
- KRT15 (keratin 15)
- CDKN1B (cyclin dependent kinase inhibitor 1B)
- PTGER4 (prostaglandin E receptor 4)
- NFKBIA (NFKB inhibitor alpha)
- OGN (osteoglycin)
- IGFBP6 (insulin like growth factor binding protein 6)
- DHRS2 (dehydrogenase/reductase 2)
- ZFP36L2 (ZFP36 like 2 zinc finger CCCH-type)
- MYC (MYC proto-oncogene, bHLH transcription factor)
- DNAJB1 (DnaJ heat shock protein family (Hsp40) member B1)
- SLC30A1 (solute carrier family 30 member 1)
- NET1 (neuroepithelial cell transforming 1)
- CPE (carboxypeptidase E)
- DDIT4 (DNA damage inducible transcript 4)
- PDGFRL (platelet derived growth factor receptor like)
- PNMA1 (PNMA family member 1)
- MAT2A (methionine adenosyltransferase 2A)
- GATA2 (GATA binding protein 2)
- LRIG1 (leucine rich repeats and immunoglobulin like domains 1)
- PLAGL2 (PLAG1 like zinc finger 2)
- DPT (dermatopontin)
- PPL (periplakin)
- CYP1B1 (cytochrome P450 family 1 subfamily B member 1)
- RNF19B (ring finger protein 19B)
- ETS2 (ETS proto-oncogene 2, transcription factor)
- SMAD7 (SMAD family member 7)
- NRBF2 (nuclear receptor binding factor 2)
- ARHGEF3 (Rho guanine nucleotide exchange factor 3)
- CCNG2 (cyclin G2)
- DNTTIP2 (deoxynucleotidyltransferase terminal interacting protein 2)
- CEBPB (CCAAT enhancer binding protein beta)
- IFI16 (interferon gamma inducible protein 16)
- CLDN4 (claudin 4)
- ARID4B (AT-rich interaction domain 4B)
- CADM1 (cell adhesion molecule 1)
- SPINK1 (serine peptidase inhibitor Kazal type 1)
- BTG2 (BTG anti-proliferation factor 2)
- AURKA (aurora kinase A)
- RAP2B (RAP2B, member of RAS oncogene family)
- RYBP (RING1 and YY1 binding protein)
- BASP1 (brain abundant membrane attached signal protein 1)
- SOX9 (SRY-box transcription factor 9)
- HNMT (histamine N-methyltransferase)
- XBP1 (X-box binding protein 1)
- BAMBI (BMP and activin membrane bound inhibitor)
- BCL10 (BCL10 immune signaling adaptor)
- BAZ1A (bromodomain adjacent to zinc finger domain 1A)
